# CRCGN015_MCF10A_48H:C12

Organism: Homo sapiens
Source: Harmonizome dataset Carcinogenome Chemical Perturbation Carcinogenicity Signatures
Set type: small molecule perturbation
Association: gene-small molecule perturbation associations by differential expression of gene following small molecule perturbation
Measurement: gene expression by L1000 assay

cimetidine 11.11 um perturbation at 48 h in MCF10A (Carcinogenome)

Increased expression (4):
- RFX5 (regulatory factor X5)
- FPGS (folylpolyglutamate synthase)
- ADAM10 (ADAM metallopeptidase domain 10)
- HOXA10 (homeobox A10)

Decreased expression (7):
VIM TUBB6 GTPBP8 BAG3 TM9SF3 MT2A FKBP4
